CPC014 A375 6H-s1104-10.0
Homo sapiens, Enrichr library LINCS L1000 Chem Pert

Set type: genes differentially expressed after treatment with a drug or compound
Resource: https://clue.io/

Up-regulated or higher (32):
TMEM267, GNAI3, KRT31, NRP2, H2AC11, AVL9, GFPT1, CCHCR1, CBLL1, CAPRIN1, SMYD3, ABCD3, IGF1R, WASF3, ALDH18A1, ANKRD12, DRD1, CUL9, EHD2, COMT, NRTN, BTF3P11, AGRN, NRSN2, CLN3,
CD81, CYP1A2, RASGRF1, KIRREL1, MEIS3P1, NR0B1, EP300

Down-regulated or lower (99):
DOC2B, COL4A3, BET1, DDX3X, ADAM23, CDKN1B, HDAC6, DCUN1D4, IL4R, BAHCC1, DLGAP4, LINC01565, GPC1, RUVBL1, HLA-DRA, FAM149B1, ENPP1, APMAP, APOBR, BHLHE40, B4GALT7, GYS1, DSC3, C2CD2L, AKT1,
ABCA5, CARMIL1, GTF3C2, ADAM12, CDC40, ATP2B4, NMT1, FAM149A, FBXO11, ALG12, AKR1A1, PTPN1, H2BC8, CLEC7A, CAPN10, C2, MTERF3, DKK3, HGF, ACTG1, FANCI, CRIM1, JPT2, BBIP1, SH3BP5,
DIRAS3, AP1M2, FAM153A, GUF1, EPHA2, CDKN2D, ALX3, CHMP1B, AOX1, CDX1, CNPY2, CA4, ANK2, HFE, NALF1, ARHGAP25, ABCA6, EIF5A, ADAMTS7, H3C8, APPBP2, CDC42EP4, ASIC2, CDK1, PTPN21,
GRM2, HCN2, CCHCR1, CHMP6, AMFR, HSD17B11, DCT, INF2, ACSBG1, PPIL2, BCAT1, GPR65, EIF2B3, SMNDC1, HIC2, ATP2C1, CCR9, CALU, ACAN, BCL2L10, WASHC3, AMACR, ATP2B1, HLA-DMA
